Gene set: CPC014 HT29 6H-BRD-K91701654-10.0
Species: Homo sapiens
Database: Enrichr library LINCS L1000 Chem Pert
Set type: genes differentially expressed after treatment with a drug or compound
Resource: https://clue.io/

Up-regulated or higher (74):
ACTN2 ADCY2 AKAP8L ALDH3B1 ANKRD12 AP3D1 BLNK BLOC1S1 BRD3OS C5 CASKIN2 CBLL1 CCDC144A CCL25 CD40 CD81 CDHR1 CDKL3 CENPC CEP104 CIB2 CLN3 CRB1 DST DTL
DUSP7 DUT DYNC1LI2 EIF3A EML3 EP300 EPN2 ERGIC3 ERLIN1 FBXO24 FGF21 FRS3 FSCN1 G6PC2 GLRX HESX1 HIGD1B HIGD2A HNF4A HSPH1 ICAM3 IFNA2 ITSN1 KIRREL1 LARP1
MBNL1 MCOLN1 MEAK7 NT5C NUDT7 NUP214 PHGDH PLPBP PLS1 PLXNA1 PLXNB1 POLG2 PTK2B RAB27A RAB5A RFPL2 RFX1 RITA1 SOD2 SOX11 SPATA6 SPINK2 TG ZNF132

Down-regulated or lower (63):
- AHCYL2 (adenosylhomocysteinase like 2)
- AKR7A3 (aldo-keto reductase family 7 member A3)
- AMDHD2 (amidohydrolase domain containing 2)
- ARHGAP32 (Rho GTPase activating protein 32)
- ARHGAP33 (Rho GTPase activating protein 33)
- ARID4A (AT-rich interaction domain 4A)
- ASMT (acetylserotonin O-methyltransferase)
- ATP2B1 (ATPase plasma membrane Ca2+ transporting 1)
- BAHCC1 (BAH domain and coiled-coil containing 1)
- BCLAF1 (BCL2 associated transcription factor 1)
- BHLHE40 (basic helix-loop-helix family member e40)
- BMP3 (bone morphogenetic protein 3)
- BZW1 (basic leucine zipper and W2 domains 1)
- C2 (complement C2)
- CA4 (carbonic anhydrase 4)
- CARMIL1 (capping protein regulator and myosin 1 linker 1)
- CBFA2T2 (CBFA2/RUNX1 partner transcriptional co-repressor 2)
- CCR1 (C-C motif chemokine receptor 1)
- CDK5RAP3 (CDK5 regulatory subunit associated protein 3)
- CEP290 (centrosomal protein 290)
- CFLAR (CASP8 and FADD like apoptosis regulator)
- CHRNG (cholinergic receptor nicotinic gamma subunit)
- CTBP2 (C-terminal binding protein 2)
- DCAF7 (DDB1 and CUL4 associated factor 7)
- DDIT4 (DNA damage inducible transcript 4)
- DNTTIP2 (deoxynucleotidyltransferase terminal interacting protein 2)
- DPP6 (dipeptidyl peptidase like 6)
- DYRK1B (dual specificity tyrosine phosphorylation regulated kinase 1B)
- EED (embryonic ectoderm development)
- EIF5A (eukaryotic translation initiation factor 5A)
- FAM13A (family with sequence similarity 13 member A)
- FAM149B1 (family with sequence similarity 149 member B1)
- FAM153A (family with sequence similarity 153 member A)
- FBXO38 (F-box protein 38)
- FBXO5 (F-box protein 5)
- GABRE (gamma-aminobutyric acid type A receptor subunit epsilon)
- GNA11 (G protein subunit alpha 11)
- GRM2 (glutamate metabotropic receptor 2)
- HBB (hemoglobin subunit beta)
- HDAC6 (histone deacetylase 6)
- HEMK1 (HemK methyltransferase 1, mitochondrial release factors N(5)-glutamine)
- HLA-DRA (major histocompatibility complex, class II, DR alpha)
- IGFBP1 (insulin like growth factor binding protein 1)
- IL13RA1 (interleukin 13 receptor subunit alpha 1)
- IL4R (interleukin 4 receptor)
- KCNA2 (potassium voltage-gated channel subfamily A member 2)
- LDAH (lipid droplet associated hydrolase)
- LINC01565 (long independently transcribed non-coding RNA 1565)
- LPGAT1 (lysophosphatidylglycerol acyltransferase 1)
- MRPL19 (mitochondrial ribosomal protein L19)
- MTCL1 (microtubule crosslinking factor 1)
- NIPSNAP1 (nipsnap homolog 1)
- NPRL2 (NPR2 like, GATOR1 complex subunit)
- NRF1 (nuclear respiratory factor 1)
- NUDT21 (nudix hydrolase 21)
- PLCB3 (phospholipase C beta 3)
- PRPF18 (pre-mRNA processing factor 18)
- RASGRP2 (RAS guanyl releasing protein 2)
- RECK (reversion inducing cysteine rich protein with kazal motifs)
- SH3BP5 (SH3 domain binding protein 5)
- SMNDC1 (survival motor neuron domain containing 1)
- TCERG1 (transcription elongation regulator 1)
- UGGT1 (UDP-glucose glycoprotein glucosyltransferase 1)
